# BRD-K64366758_-666_MCF7_6.0_h_10.0_um

Organism: Homo sapiens
Source: Harmonizome dataset LINCS L1000 CMAP Signatures of Differentially Expressed Genes for Small Molecules
Set type: small molecule perturbation
Association: gene-small molecule associations by differential expression of gene following small molecule perturbation
Measurement: gene expression by L1000 assay

Increased expression (57):
1060P11.3, ASNS, ASS1, CEP57, CFB, CHAC1, CHMP4A, CLEC11A, CLIC4, CNIH1, COL9A3, CYB5R1, DDIT3, DDIT4, DNAJC12, DUSP1, DXO, EDEM1, FKBP10, FN1, GCH1, GFPT1, GLRX, GOT1, H1-0,
HBD, HLA-DMA, HLA-DPB1, HP, HSP90B1, HSPA13, HSPA1A, HSPA6, HYOU1, KDELR3, MAGED1, MAP7, MSLN, MUC16, NNMT, NPY, NUCB2, PENK, PTP4A1, RNF167, S100P, SHMT2, SLC33A1, SORBS2, SST,
TARP, TGFBI, TIMM9, TMED2, TSC22D3, WARS1, ZFAND1

Decreased expression (49):
ADM AKAP12 ALOX5AP ATF5 AXL CA12 CCDC86 CD14 CD93 COL4A5 COL4A6 CRK CX3CR1 DEPP1 DKK1 EMP2 FASN GJA1 GPM6A GPRC5A H1-2 H2BC12 H2BC12L HPGD IGF2BP3
IGHM IGKC IGL JCHAIN KRT19 MAB21L1 MAP2K3 MARCKS MTA1 NAT1 PCLAF PIP PRKCD RAB11FIP1 SLC16A1 SLC26A3 SRC TGFB1 TLR4 TNFSF10 TSPAN3 TYMS WEE1 YWHAE
